Set: LJP006 MCF7 3H-GSK-2126458-3.33
Species: Homo sapiens
Database: Enrichr library LINCS L1000 Chem Pert
Set type: genes differentially expressed after treatment with a drug or compound
Resource: https://clue.io/

Up-regulated or higher (70):
- CCN2 (cellular communication network factor 2)
- BCL2L13 (BCL2 like 13)
- MT1E (metallothionein 1E)
- FOS (Fos proto-oncogene, AP-1 transcription factor subunit)
- ARMCX6 (armadillo repeat containing X-linked 6)
- COQ8A (coenzyme Q8A)
- CA2 (carbonic anhydrase 2)
- DUSP1 (dual specificity phosphatase 1)
- TXNIP (thioredoxin interacting protein)
- STC2 (stanniocalcin 2)
- APOD (apolipoprotein D)
- MEF2C (myocyte enhancer factor 2C)
- FN1 (fibronectin 1)
- ATF3 (activating transcription factor 3)
- KLHL24 (kelch like family member 24)
- SNCA (synuclein alpha)
- ID2 (inhibitor of DNA binding 2)
- BIRC2 (baculoviral IAP repeat containing 2)
- ATP5MC2 (ATP synthase membrane subunit c locus 2)
- SOX4 (SRY-box transcription factor 4)
- LAMA4 (laminin subunit alpha 4)
- ADGRG6 (adhesion G protein-coupled receptor G6)
- OPN3 (opsin 3)
- IGFBP5 (insulin like growth factor binding protein 5)
- HBP1 (HMG-box transcription factor 1)
- CDKN1B (cyclin dependent kinase inhibitor 1B)
- PELI2 (pellino E3 ubiquitin protein ligase family member 2)
- CLU (clusterin)
- UGCG (UDP-glucose ceramide glucosyltransferase)
- HNMT (histamine N-methyltransferase)
- CCNG2 (cyclin G2)
- EGFR (epidermal growth factor receptor)
- SKIC8 (SKI8 subunit of superkiller complex)
- KMO (kynurenine 3-monooxygenase)
- SLC25A36 (solute carrier family 25 member 36)
- ACKR3 (atypical chemokine receptor 3)
- TNS1 (tensin 1)
- MT1F (metallothionein 1F)
- MT2A (metallothionein 2A)
- MT1G (metallothionein 1G)
- ARMCX3 (armadillo repeat containing X-linked 3)
- MT1H (metallothionein 1H)
- MT1HL1 (metallothionein 1H like 1)
- DNAJC12 (DnaJ heat shock protein family (Hsp40) member C12)
- CFD (complement factor D)
- NRCAM (neuronal cell adhesion molecule)
- PDGFRL (platelet derived growth factor receptor like)
- TSPAN7 (tetraspanin 7)
- INPP1 (inositol polyphosphate-1-phosphatase)
- TMEM47 (transmembrane protein 47)
- PDE2A (phosphodiesterase 2A)
- TMBIM6 (transmembrane BAX inhibitor motif containing 6)
- CPM (carboxypeptidase M)
- CNOT4 (CCR4-NOT transcription complex subunit 4)
- TSC22D3 (TSC22 domain family member 3)
- H2BC8 (H2B clustered histone 8)
- TFPI2 (tissue factor pathway inhibitor 2)
- DEPP1 (DEPP autophagy regulator 1)
- CITED2 (Cbp/p300 interacting transactivator with ED-rich tail 2)
- PUF60 (poly(U) binding splicing factor 60)
- EFEMP1 (EGF-like fibulin extracellular matrix protein 1)
- PMAIP1 (phorbol-12-myristate-13-acetate-induced protein 1)
- KYNU (kynureninase)
- ITIH5 (inter-alpha-trypsin inhibitor heavy chain 5)
- TFPI (tissue factor pathway inhibitor)
- EIF1AY (eukaryotic translation initiation factor 1A Y-linked)
- GRB14 (growth factor receptor bound protein 14)
- NPTX2 (neuronal pentraxin 2)
- MT1X (metallothionein 1X)
- TGFBI (transforming growth factor beta induced)

Down-regulated or lower (66):
IGKV3-20 CYCS CCND2 CXCL14 IGLV3-19 LMO3 JCHAIN SERPINA1 P2RX5 CDC20 CDC42EP3 LCN2 SPP1 RPL27A C1orf116 CDC25B ISG15 RIN2 RPS11 DPYSL3 CAST IGLL3P CEACAM6 TACC2 IGHD
IGHM PCNA IGLJ3 RRS1 LAGE3 IGKC CCND1 KPNA2 LAPTM4B SNAI2 SLC26A2 NEBL S100A9 IGLV2-23 TUBB3 MZB1 FASTKD5 GNAI1 HOPX PIK3C2B IGL CDC42SE1 IL1B HOXB2 PTGDS
S100A11 IGKV1-5 JAG1 STUB1 CKB CXCL13 POU2AF1 NOP56 RFX5 IGKV4-1 LYN CAVIN1 TUBB4B S100A10 RPL38 GUSBP11
